Gene list: AE-38-ZM08_0.01uM
Species: Homo sapiens
Database: Harmonizome dataset NIBR DRUG-seq U2OS MoA Box Gene Expression Profiles
Description: Dose=0.01uM (Novartis)
Set type: drug perturbation
Association: gene-drug perturbation associations by differential expression of gene following drug perturbation
Measurement: gene expression by RNA-seq

Increased expression (2):
COX6A1, SCN4A
